Organism: Homo sapiens
Source: Harmonizome dataset Tahoe Therapeutics Tahoe 100M Perturbation Atlas
Set type: drug perturbation
Association: gene-drug perturbation associations by differential expression of gene following drug perturbation
Measurement: gene expression by RNA-seq

Increased expression (100):
- SMAD3 (SMAD family member 3)
- CRIM1 (cysteine rich transmembrane BMP regulator 1)
- KYNU (kynureninase)
- ACTG1 (actin gamma 1)
- SERPINE1 (serpin family E member 1)
- PDE10A (phosphodiesterase 10A)
- ARHGAP26 (Rho GTPase activating protein 26)
- TRIO (trio Rho guanine nucleotide exchange factor)
- ABTB2 (ankyrin repeat and BTB domain containing 2)
- TBC1D8 (TBC1 domain family member 8)
- RPL23 (ribosomal protein L23)
- RPS6 (ribosomal protein S6)
- NAV2 (neuron navigator 2)
- CYP24A1 (cytochrome P450 family 24 subfamily A member 1)
- MYH9 (myosin heavy chain 9)
- SMYD3 (SET and MYND domain containing 3)
- IGF1R (insulin like growth factor 1 receptor)
- MDM2 (MDM2 proto-oncogene)
- FNDC3B (fibronectin type III domain containing 3B)
- TGM2 (transglutaminase 2)
- SRRM2 (serine/arginine repetitive matrix 2)
- PLEC (plectin)
- NPM1 (nucleophosmin 1)
- DSCAM (DS cell adhesion molecule)
- RNF145 (ring finger protein 145)
- EIF1 (eukaryotic translation initiation factor 1)
- RPL4 (ribosomal protein L4)
- RPL26 (ribosomal protein L26)
- GPRC5A (G protein-coupled receptor class C group 5 member A)
- ZSWIM6 (zinc finger SWIM-type containing 6)
- LUC7L3 (LUC7 like 3 pre-mRNA splicing factor)
- FLNA (filamin A)
- HNRNPA2B1 (heterogeneous nuclear ribonucleoprotein A2/B1)
- KRT7 (keratin 7)
- ASPH (aspartate beta-hydroxylase)
- PDE4D (phosphodiesterase 4D)
- HSPA8 (heat shock protein family A (Hsp70) member 8)
- EEF1A1 (eukaryotic translation elongation factor 1 alpha 1)
- SEPTIN9 (septin 9)
- ETNK1 (ethanolamine kinase 1)
- RPL13A (ribosomal protein L13a)
- PCBP2 (poly(rC) binding protein 2)
- HNRNPA1 (heterogeneous nuclear ribonucleoprotein A1)
- CEMIP2 (cell migration inducing hyaluronidase 2)
- GLS2 (glutaminase 2)
- HIVEP2 (HIVEP zinc finger 2)
- ALCAM (activated leukocyte cell adhesion molecule)
- RPL11 (ribosomal protein L11)
- SRGAP1 (SLIT-ROBO Rho GTPase activating protein 1)
- NACA (nascent polypeptide associated complex subunit alpha)
- KIRREL3 (kirre like nephrin family adhesion molecule 3)
- MKLN1 (muskelin 1)
- SAMD4A (sterile alpha motif domain containing 4A)
- TFPI (tissue factor pathway inhibitor)
- HERC4 (HECT and RLD domain containing E3 ubiquitin protein ligase 4)
- INTS6 (integrator complex subunit 6)
- ST6GAL2 (ST6 beta-galactoside alpha-2,6-sialyltransferase 2)
- EIF4B (eukaryotic translation initiation factor 4B)
- NFKBIA (NFKB inhibitor alpha)
- SHANK2 (SH3 and multiple ankyrin repeat domains 2)
- GPRIN3 (GPRIN family member 3)
- MTUS1 (microtubule associated scaffold protein 1)
- TNIP1 (TNFAIP3 interacting protein 1)
- RPL19 (ribosomal protein L19)
- RPL28 (ribosomal protein L28)
- GRAMD1A (GRAM domain containing 1A)
- FAT1 (FAT atypical cadherin 1)
- SQSTM1 (sequestosome 1)
- TNFAIP2 (TNF alpha induced protein 2)
- PDLIM5 (PDZ and LIM domain 5)
- MPRIP (myosin phosphatase Rho interacting protein)
- NCOR2 (nuclear receptor corepressor 2)
- WWTR1 (WW domain containing transcription regulator 1)
- LOC112694756 (uncharaterized LOC112694756)
- RPS16 (ribosomal protein S16)
- NAP1L1 (nucleosome assembly protein 1 like 1)
- RPS20 (ribosomal protein S20)
- NRIP1 (nuclear receptor interacting protein 1)
- TEAD1 (TEA domain transcription factor 1)
- ANTXR1 (ANTXR cell adhesion molecule 1)
- BPTF (bromodomain PHD finger transcription factor)
- CA8 (carbonic anhydrase 8 (inactive))
- IMMP2L (inner mitochondrial membrane peptidase subunit 2)
- HSP90AA1 (heat shock protein 90 alpha family class A member 1)
- EPAS1 (endothelial PAS domain protein 1)
- BCL2L1 (BCL2 like 1)
- PCM1 (pericentriolar material 1)
- TMEM245 (transmembrane protein 245)
- EEF2 (eukaryotic translation elongation factor 2)
- SNAP25 (synaptosome associated protein 25)
- PDZD8 (PDZ domain containing 8)
- ERN1 (endoplasmic reticulum to nucleus signaling 1)
- ACLY (ATP citrate lyase)
- RBM33 (RNA binding motif protein 33)
- GAPDH (glyceraldehyde-3-phosphate dehydrogenase)
- ARHGEF28 (Rho guanine nucleotide exchange factor 28)
- AADAC (arylacetamide deacetylase)
- KRT8 (keratin 8)
- LAMA5 (laminin subunit alpha 5)
- AGAP1 (ArfGAP with GTPase domain, ankyrin repeat and PH domain 1)

Decreased expression (100):
- AKAP12 (A-kinase anchoring protein 12)
- NDRG1 (N-myc downstream regulated 1)
- EFNA5 (ephrin A5)
- PHLDB2 (pleckstrin homology like domain family B member 2)
- HSPA5 (heat shock protein family A (Hsp70) member 5)
- IGFBP3 (insulin like growth factor binding protein 3)
- GRB10 (growth factor receptor bound protein 10)
- VIM (vimentin)
- TMSB10 (thymosin beta 10)
- STC1 (stanniocalcin 1)
- HSP90B1 (heat shock protein 90 beta family member 1)
- EHBP1 (EH domain binding protein 1)
- KDM3A (lysine demethylase 3A)
- TXNRD1 (thioredoxin reductase 1)
- RRBP1 (ribosome binding protein 1)
- KDM7A (lysine demethylase 7A)
- ITGB1 (integrin subunit beta 1)
- TANC2 (tetratricopeptide repeat, ankyrin repeat and coiled-coil containing 2)
- MT1X (metallothionein 1X)
- STAT1 (signal transducer and activator of transcription 1)
- MAP1B (microtubule associated protein 1B)
- RIN2 (Ras and Rab interactor 2)
- LDHA (lactate dehydrogenase A)
- PARP14 (poly(ADP-ribose) polymerase family member 14)
- SH3KBP1 (SH3 domain containing kinase binding protein 1)
- GFPT1 (glutamine--fructose-6-phosphate transaminase 1)
- RIGI (RNA sensor RIG-I)
- ACBD3 (acyl-CoA binding domain containing 3)
- CANX (calnexin)
- AP3B1 (adaptor related protein complex 3 subunit beta 1)
- MT2A (metallothionein 2A)
- KCTD9 (potassium channel tetramerization domain containing 9)
- ARL6IP1 (ARL6 interacting reticulophagy regulator 1)
- PLOD2 (procollagen-lysine,2-oxoglutarate 5-dioxygenase 2)
- ATG7 (autophagy related 7)
- ZMYND8 (zinc finger MYND-type containing 8)
- RAB1A (RAB1A, member RAS oncogene family)
- CLTC (clathrin heavy chain)
- SLCO1B3 (solute carrier organic anion transporter family member 1B3)
- KLF7 (KLF transcription factor 7)
- CALU (calumenin)
- RAI14 (retinoic acid induced 14)
- UACA (uveal autoantigen with coiled-coil domains and ankyrin repeats)
- GOLGA4 (golgin A4)
- ZFAND3 (zinc finger AN1-type containing 3)
- ITGA2 (integrin subunit alpha 2)
- PTGS2 (prostaglandin-endoperoxide synthase 2)
- LAMB3 (laminin subunit beta 3)
- S100A6 (S100 calcium binding protein A6)
- SPTBN1 (spectrin beta, non-erythrocytic 1)
- ABTB3 (ankyrin repeat and BTB domain containing 3)
- CD55 (CD55 molecule (Cromer blood group))
- PAPPA (pappalysin 1)
- CEMIP (cell migration inducing hyaluronidase 1)
- NGLY1 (N-glycanase 1)
- ANKIB1 (ankyrin repeat and IBR domain containing 1)
- HIPK2 (homeodomain interacting protein kinase 2)
- MAML3 (mastermind like transcriptional coactivator 3)
- ANXA2 (annexin A2)
- BIRC6 (baculoviral IAP repeat containing 6)
- CA12 (carbonic anhydrase 12)
- SBF2 (SET binding factor 2)
- LMAN1 (lectin, mannose binding 1)
- SERPINB9 (serpin family B member 9)
- COPB1 (coat protein complex I subunit beta 1)
- OSMR (oncostatin M receptor)
- TPM4 (tropomyosin 4)
- MON2 (MON2 regulator of endosome-to-Golgi trafficking)
- GOSR1 (golgi SNAP receptor complex member 1)
- SRP54 (signal recognition particle 54)
- FA2H (fatty acid 2-hydroxylase)
- BMERB1 (bMERB domain containing 1)
- COPA (coat protein complex I subunit alpha)
- IBTK (inhibitor of Bruton tyrosine kinase)
- BTG1 (BTG anti-proliferation factor 1)
- LOXL2 (lysyl oxidase like 2)
- NPEPPS (aminopeptidase puromycin sensitive)
- RPS6KC1 (ribosomal protein S6 kinase C1)
- SEC24A (SEC24 homolog A, COPII component)
- GOLGB1 (golgin B1)
- HDLBP (high density lipoprotein binding protein)
- IQGAP1 (IQ motif containing GTPase activating protein 1)
- WASF2 (WASP family member 2)
- ATP1B1 (ATPase Na+/K+ transporting subunit beta 1)
- P4HA1 (prolyl 4-hydroxylase subunit alpha 1)
- BMAL2 (basic helix-loop-helix ARNT like 2)
- ERRFI1 (ERBB receptor feedback inhibitor 1)
- ZFP36L1 (ZFP36 like 1 zinc finger CCCH-type)
- SEC31A (SEC31 homolog A, COPII component)
- CLINT1 (clathrin interactor 1)
- EGFR (epidermal growth factor receptor)
- ARL4C (ARF like GTPase 4C)
- COL5A2 (collagen type V alpha 2 chain)
- AKR1C2 (aldo-keto reductase family 1 member C2)
- SERPINB1 (serpin family B member 1)
- FBXL2 (F-box and leucine rich repeat protein 2)
- PNRC1 (proline rich nuclear receptor coactivator 1)
- CDCP1 (CUB domain containing protein 1)
- CCDC88A (coiled-coil and HOOK domain protein 88A)
- FAM13A (family with sequence similarity 13 member A)

Gene list: Cabozantinib (S-malate)_A549
Cabozantinib (S-malate) perturbation in A549 cell line (Tahoe Therapeutics)
